# CPC006 NOMO1 6H-BRD-K59962020-10.0

Organism: Homo sapiens
Source: Enrichr library LINCS L1000 Chem Pert
Set type: genes differentially expressed after treatment with a drug or compound
Resource: https://clue.io/

Up-regulated or higher (123):
ABAT, ACTG1, ADCY2, ADH5, AIRIM, AKR1A1, ALOX5AP, ANGEL2, ANO3, ANP32A, ARHGEF18, ARID5A, ARL2BP, ASB4, ASPN, ASRGL1, ATP2B3, ATP6V0E1, AVEN, BICD2, BIRC2, BTD, C2CD2L, C2CD5, CA14,
CAD, CASP1, CAV2, CBLL1, CCDC25, CCHCR1, CCKAR, CCL25, CCNC, CD24, CD33, CDH3, CDHR1, CEP76, CETN1, CILP, CLIC4, CLPX, CMAS, CMPK1, COL1A2, COL4A3, COL8A2, COPS7B, COPS8,
CPA4, CPD, CPED1, CPNE3, CRHR1, CROCCP3, CTSS, CTSZ, CYP2W1, DCAF10, DCTD, DNAH9, DUSP6, DYRK1B, EI24, EMX1, ENTREP3, ERLIN1, ETV2, FBXO9, FGFR4, FLJ42627, FZD7, GLI2, GNAT1,
GRID2, GUCY1B1, GUCY1B2, HACL2, HMGA2, HMOX1, HUS1, IFT122, IFT74, IGF2BP2, IGHMBP2, IL17RB, INF2, ING1, ITGA8, JUN, KATNA1, KDM4A, KIAA0509, MAIP1, MAP7D1, MLEC, MSX1, MVB12B, NOS2,
NPHP4, NPRL2, NR3C1, NRCAM, PAX4, PDE4DIP, PKP3, PLCE1, PPFIBP2, PPIA, RBM15B, SLC19A4P, SLC27A3, SMC1A, SNCA, STX1A, TAPBPL, TBC1D1, TLCD3A, TM4SF1, TRIM13, ZWINT, ZXDB

Down-regulated or lower (72):
- PLPP1 (phospholipid phosphatase 1)
- ASMT (acetylserotonin O-methyltransferase)
- SLC35F6 (solute carrier family 35 member F6)
- AAK1 (AP2 associated kinase 1)
- HFE (homeostatic iron regulator)
- EN1 (engrailed homeobox 1)
- ETF1 (eukaryotic translation termination factor 1)
- GFRA3 (GDNF family receptor alpha 3)
- CRY2 (cryptochrome circadian regulator 2)
- COLEC11 (collectin subfamily member 11)
- EED (embryonic ectoderm development)
- CRTC3 (CREB regulated transcription coactivator 3)
- FGA (fibrinogen alpha chain)
- DHRS2 (dehydrogenase/reductase 2)
- ATP6V1D (ATPase H+ transporting V1 subunit D)
- ZSCAN18 (zinc finger and SCAN domain containing 18)
- UBE3C (ubiquitin protein ligase E3C)
- ARAP2 (ArfGAP with RhoGAP domain, ankyrin repeat and PH domain 2)
- ELK4 (ETS transcription factor ELK4)
- PTK2 (protein tyrosine kinase 2)
- GNAS (GNAS complex locus)
- CES2 (carboxylesterase 2)
- CGGBP1 (CGG triplet repeat binding protein 1)
- AKR1C1 (aldo-keto reductase family 1 member C1)
- BSPRY (B-box and SPRY domain containing)
- NR5A1 (nuclear receptor subfamily 5 group A member 1)
- EML3 (EMAP like 3)
- CENPC (centromere protein C)
- ARHGAP35 (Rho GTPase activating protein 35)
- HSPH1 (heat shock protein family H (Hsp110) member 1)
- BHMT2 (betaine--homocysteine S-methyltransferase 2)
- ITGA2B (integrin subunit alpha 2b)
- ACAT1 (acetyl-CoA acetyltransferase 1)
- SIRAL2 (SIR2 antiphage like 2)
- DSN1 (DSN1 component of MIS12 kinetochore complex)
- CCND1 (cyclin D1)
- CACNA1I (calcium voltage-gated channel subunit alpha1 I)
- CHD3 (chromodomain helicase DNA binding protein 3)
- PAICS (phosphoribosylaminoimidazole carboxylase and phosphoribosylaminoimidazolesuccinocarboxamide synthase)
- DSP (desmoplakin)
- CCL5 (C-C motif chemokine ligand 5)
- CDC25A (cell division cycle 25A)
- ERBB2 (erb-b2 receptor tyrosine kinase 2)
- FGFR3 (fibroblast growth factor receptor 3)
- DR1 (down-regulator of transcription 1)
- COBLL1 (cordon-bleu WH2 repeat protein like 1)
- GUCY1A2 (guanylate cyclase 1 soluble subunit alpha 2)
- SESN1 (sestrin 1)
- NRG1 (neuregulin 1)
- ARHGAP33 (Rho GTPase activating protein 33)
- ATXN7L1 (ataxin 7 like 1)
- GABRA6 (gamma-aminobutyric acid type A receptor subunit alpha6)
- DNAJC1 (DnaJ heat shock protein family (Hsp40) member C1)
- ADAM3A (ADAM metallopeptidase domain 3A (pseudogene))
- CLDN11 (claudin 11)
- DKC1 (dyskerin pseudouridine synthase 1)
- CADM4 (cell adhesion molecule 4)
- PCMT1 (protein-L-isoaspartate (D-aspartate) O-methyltransferase)
- ANO10 (anoctamin 10)
- LPAR2 (lysophosphatidic acid receptor 2)
- RUSF1 (RUS family member 1)
- IGHM (immunoglobulin heavy constant mu)
- MELK (maternal embryonic leucine zipper kinase)
- ZSCAN2 (zinc finger and SCAN domain containing 2)
- ANKRD36BP2 (ankyrin repeat domain 36B pseudogene 2)
- CLSTN1 (calsyntenin 1)
- ADCK2 (aarF domain containing kinase 2)
- SHLD2 (shieldin complex subunit 2)
- CHMP6 (charged multivesicular body protein 6)
- CMA1 (chymase 1)
- AMH (anti-Mullerian hormone)
- ABHD6 (abhydrolase domain containing 6, acylglycerol lipase)
